Organism: Homo sapiens
Source: Enrichr library LINCS L1000 Chem Pert
Set type: genes differentially expressed after treatment with a drug or compound
Resource: https://clue.io/

Up-regulated or higher (48):
- SNCA (synuclein alpha)
- FOXM1 (forkhead box M1)
- MVB12B (multivesicular body subunit 12B)
- NFX1 (nuclear transcription factor, X-box binding 1)
- BRAP (BRCA1 associated protein)
- BLOC1S1 (biogenesis of lysosomal organelles complex 1 subunit 1)
- CD40 (CD40 molecule)
- RBM15B (RNA binding motif protein 15B)
- CPNE6 (copine 6)
- IARS2 (isoleucyl-tRNA synthetase 2, mitochondrial)
- SMC1A (structural maintenance of chromosomes 1A)
- PRDX6 (peroxiredoxin 6)
- ADRA1A (adrenoceptor alpha 1A)
- CACNB2 (calcium voltage-gated channel auxiliary subunit beta 2)
- HRH1 (histamine receptor H1)
- CCL25 (C-C motif chemokine ligand 25)
- EDA (ectodysplasin A)
- CMAS (cytidine monophosphate N-acetylneuraminic acid synthetase)
- HESX1 (HESX homeobox 1)
- QKI (QKI, KH domain containing RNA binding)
- GNAI2 (G protein subunit alpha i2)
- UBR7 (ubiquitin protein ligase E3 component n-recognin 7)
- NR3C1 (nuclear receptor subfamily 3 group C member 1)
- MLEC (malectin)
- DTL (denticleless E3 ubiquitin protein ligase adapter)
- THAP11 (THAP domain containing 11)
- RRP8 (ribosomal RNA processing 8)
- AURKA (aurora kinase A)
- DYNC1LI1 (dynein cytoplasmic 1 light intermediate chain 1)
- TCP11L1 (t-complex 11 like 1)
- MACROH2A1 (macroH2A.1 histone)
- CLEC16A (C-type lectin domain containing 16A)
- SLC35A1 (solute carrier family 35 member A1)
- PTK2B (protein tyrosine kinase 2 beta)
- FN1 (fibronectin 1)
- GOLGA2 (golgin A2)
- CACTIN (cactin, spliceosome C complex subunit)
- FGA (fibrinogen alpha chain)
- UTP25 (UTP25 small subunit processome component)
- CBLL1 (Cbl proto-oncogene like 1)
- ASRGL1 (asparaginase and isoaspartyl peptidase 1)
- ASB4 (ankyrin repeat and SOCS box containing 4)
- EHD1 (EH domain containing 1)
- IFT81 (intraflagellar transport 81)
- KLHL25 (kelch like family member 25)
- GRID2 (glutamate ionotropic receptor delta type subunit 2)
- BLNK (B cell linker)
- DDX27 (DEAD-box helicase 27)

Down-regulated or lower (46):
ABCE1, AFM, AK2, AKT1, ALOX5AP, AMACR, AMN, ANK1, ANXA11, APEH, APOE, BHLHE40, BLK, C19orf53, CA4, CALM1, CBFA2T2, CCDC33, CCDC40, CCL18, CCL5, CETN3, CORO1A, DHRS9, DNAJC6,
EED, ELOC, GMNN, GORASP2, HDAC6, IKBKE, IQGAP1, JADE2, KAZALD1, KIF14, KIF5C, KRT31, L1CAM, PDE4DIP, PIK3CA, REX1BD, RUVBL1, SNX13, ST8SIA3, TGFBR2, ZXDC

Set: CPC014 NPC 24H-BRD-U32365159-10.0
